Organism: Mus musculus
Source: Enrichr library RNAseq Automatic GEO Signatures Mouse
Set type: genes differentially expressed between conditions of a GEO RNA-seq study

Up-regulated or higher (250):
1700001O22Rik, 1700010B08Rik, 2810459M11Rik, 9030624G23Rik, Acot11, Actc1, Adamts16, Adra1a, Afap1l1, Ahcyl, Aldh3b2, Amd2, Ampd3, Angptl4, Anxa6, Atp6v0c-ps2, Atp9a, BC002163, BC035947, Bspry, Capn5, Capza1-ps1, Ccdc187, Ccdc80, Cd59a,
Cd82, Cdo1, Celsr1, Chl1, Clec3b, Cnksr1, Cnnm1, Cntn4, Col14a1, Csdc2, Ctdsp2-ps, Cyp2c55, Dct, Dera, Draxin, Elavl4, Emp1, Eno1b, Enpep, Epha4, Eva1a, Eya1, Fbln2, Fbp1, Fcgr1,
Fggy, Flot2, Gabra4, Gabrb1, Glce, Glns-ps1, Glo1-ps, Gm10243, Gm10709, Gm10775, Gm12191, Gm12345, Gm12663, Gm12892, Gm13394, Gm13410, Gm13841, Gm14150, Gm14292, Gm14542, Gm15446, Gm15459, Gm15583, Gm16589, Gm20472,
Gm20474, Gm21596, GM21967, Gm2316, Gm3375, Gm3555, Gm3650, Gm3962, Gm43064, Gm4353, Gm4735, Gm5436, Gm5828, Gm5855, Gm5874, Gm5898, Gm5900, Gm5909, Gm6166, Gm6206, Gm6505, Gm6644, Gm6649, Gm6685, Gm6969,
Gm7293, Gm7334, Gm7336, Gm7658, Gm7887, Gm7993, Gm8116, Gm8210, Gm8355, Gm8494, Gm8615, Gm8730, Gm8797, Gm9285, Gm9449, Gm9726, Gm9923, Gna14, Gpr17, Gpr27, Gpr37l1, Gpx7, Grin2b, Gsta4, Gstp-ps,
Gucy1a1, H2-Q1, H2-Q2, H2-T11-ps, H2-T13, H2-T27, H2af-ps2, H2bc12, H2bc13, H2bc18, Hdac1-ps, Hebp1, Hmgcll1, Igfbp5, Inpp5d, Itga2, Itih6, Kank1, Kcnj12, Kcnn2, Kctd4, Kpna2rt, Ldhb-ps, Ldlrad4, Lgals9,
Lnx1, Lrrtm4, Lta, Meig1, Moxd1, Mr1, Mrpl48-ps, Mtus1, Myt1, Naaa, Ndufa12-ps, Neu4, Neurog2, Nkain2, Nr2e1, Odaph, Opcml, Orm2, P2ry2, Parm1, Pcdha11, Pcdhgb8, Pdgfra, Pdk4, Pip5k1b,
Pkd2l1, Pla2g4a, Plbd1, Plxnb3, Ppihl, Prkcq, Prss23, Prss41, Ptgdr2, Pzp2, Ramp1, Rasgrp1, Rbpj-ps3, Rgcc, Rhox4d, Rnf26rt, Rnps1-ps, RP23-179K7.3, Rpl34-ps1, Rpl34-ps2, Rpl35a-ps2, Rpl35a-ps3, Rpl35a-ps4, Rpl35a-ps6, Rps18-ps3,
Rps18-ps5, Rps18-ps6, Rps2-ps10, Rps2-ps13, Rps7-ps3, Scn3a, Scrg1, Selenbp2, Sft2d1rt, Sh3bp4, Slc1a1, Slc24a3, Slc37a1, Slc7a11, Slco1c1, Smco3, Smoc2, Sncaip, Snph, Sparcl1, Srsf3-ps, Stambp-ps1, Sycp1, Tceal1, Tdg-ps,
Tdg-ps2, Tent2-ps1, Tgfb1i1, Tlr6, Tma7-ps, Tmed2b, Tmem132b, Tmem132d, Tmem144, Tmem267, Tmsb15b2, Tnr, Trav12-4, Trav3-1, Trdv3, Trim25, Trim34b, Ubb-ps, Unc13c, Vxn, Wnt4, Zcchc18, Zfp1009, Zfp781b, Zfp941

Down-regulated or lower (250):
A2m, Abhd14b, Adamts8, Adgrg6, Ahcy, Ahnak2, AI593442, Akr1b8, Akr1c18, Aldh1a3, Alg8, Alx4, Apc2, Apobec3, Arhgef17, Arhgef19, Astn2, Atf3, Azin2, Barhl2, Bcl11a, Bfsp2, Btbd17, Btg3, C1qtnf1,
Ca10, Cacna1g, Cacna2d2, Cacng8, Cap2, Capza1, Casq1, Cast, Cavin3, Ccdc121rt2, Cd93, Cdh13, Cdkn1a, Cdsn, Cfap74, Cgas, Chd9, Chrm3, Chst15, CK137956, Ckb, Cnbd2, Col4a5, Col5a1, Col5a2,
Col5a3, Col6a1, Col6a2, Cpne8, Creb3l1, Csmd2, Cyp26b1, Dach1, Ddit4l, Dhh, Disc1, Dock5, Dpyd, Dpysl4, Dpysl5, E030030I06Rik, Efna5, Elfn1, Eno1, Ephb6, Eps8l1, Esrrb, Fbln1, Fbn2, Fcgbpl1,
Fgf13, Fhl3, Filip1, Flt1, Foxf2, FUT10, Fut2b, Gapdh, Gdf15, Gm10359, Gm10654, Gm12070, Gm12671, Gm14113, Gm14288, Gm14295, Gm14305, Gm14308, Gm14419, Gm14434, Gm18776, Gm3883, Gm4724, Gm5345, Gm5559,
Gng11, Gpc3, Gpnmb, Gpr37, Gsg1, Gsx1, Guca1b, Gypc, H2-T24, Hacl2, Hmcn2, Hmga1, Hmgn2, Hspa8, Htr2a, Htr6, Id1, Ifitm2, Igf2bp2, Igsf21, Insc, Itga4, Itga7, Itm2a, Kcnip1,
Kcnk3, Khsrp, Krabd5, Lama1, Lama5, Lamb1, Ldb2, Lratd1, Lrrk1, Lsp1, Ltbr, Map3k7cl, Mapkapk3, Mcub, Mdfi, Mfap2, Mfng, Mid1-ps1, Miga1, Mtmr11, Mylk, Myo7a, Ndrg4, Nefl, Nefm,
Nek5, Nek6, Neurod1, Neurod4, Nherf4, Nid1, Nkd1, Nkx2-2, Nlrx1, Nptx2, Olfml3, Or10am5, Or52z13, Otx2, Papln, Parp3, Pcolce, Pdlim4, Peg12, Phf24, Pla2g5, Plxdc2, Pop4, Prkg1, Prrx1,
Psd4, Ptprn, Ptprt, Ptpru, Pygm, Rab26, Rab3b, Raet1e, Rbfox1, Rbpms2, Reln, Rims4, Rnasel, Rnf26, Rnls, Rph3a, Rpl29, Rpl3-ps1, Rpl30, Rpl34, Rps13-ps1, Rps18, Rps2, Rps6ka6, Rps7,
Rrad, S100a10, S100a11, Sema5b, Serpinb5, Sesn2, Spp1, Six2, Six3, Slc24a2, Slc26a11, Slc37a2, Slitrk1, Xdh, Sp6, Sparc, Spata3, Spata31f1a, Spmip7, Spo11, Ssc5d, St6gal2, St8sia5, Steap1, Sucnr1,
Svop, Synpr, Syt4, Tagln2, Tchh, Tdg, Tead2, Tle2, Tle3, Tmem132c, Tmem38a, Tmem40, Tmem74, Trim71, Trnp1, Tspan8, Tusc1, Ubap1l, Unc5a, Vgf, Zfp365, Zfp965, Zfp968-ps, Zfp973, Zpbp

Gene set: Validation Gpd1 Nsc Btsc GSE110867 1
Study: GSE110867
